INF2
Homo sapiens, Harmonizome dataset LINCS L1000 CMAP CRISPR Knockout Consensus Signatures

inverted formin, FH2 and WH2 domain containing. This gene represents a member of the formin family of proteins. It is considered a diaphanous formin due to the presence of a diaphanous inhibitory domain located at the N-terminus of the encoded protein. Studies of a similar mouse protein indicate that the protein encoded by this locus may function in polymerization and depolymerization of actin filaments. Mutations at this locus have been associated with focal segmental glomerulosclerosis 5.[provided by RefSeq, Aug 2010] (NCBI Entrez Gene Database, 64423)

Link: https://ncbi.nlm.nih.gov/gene/64423
Set type: gene perturbation
Association: gene-gene associations by differential expression of gene A following perturbation of gene B
Measurement: gene expression by L1000 assay

Increased expression (250):
JCHAIN, OLFM4, XIC, TMEM158, AKR7A2, IKBKE, CSF2RB, MMP9, CD40, RXRA, CXCL9, RAPSN, MMP12, PGAM1, IDO1, LTF, CHI3L1, SLC6A8, DNAJA3, VCAM1, ZBTB18, NUSAP1, EMP3, PKM, SLC37A4,
SRC, COL6A2, PDZK1IP1, SRGN, PRKACB, BASP1, DGKZ, BSG, NFATC3, PACSIN2, IL7R, PGGHG, PLA2G7, FGL2, SAMSN1, FGR, SIDT2, FSTL1, CKAP4, GBP1, FASN, SERPINE2, TRMT5, CCL5, PRDX2,
LMNB2, GZMA, CLC, AKR7A3, CYBB, MYBL1, MCOLN1, KIF18B, BGN, P3H2, TGFB1, APOBEC3B, POU2AF1, TK1, RACGAP1, PLCB3, GLS, TARP, HMGB2, IL2RB, MCM5, REG3A, PDLIM4, LMNB1, PDE4A,
FOXM1, SMC1A, CHST2, LGR5, C1R, RANGAP1, LBR, PRKDC, FEN1, GSAP, CNN3, TTC38, ZBTB20, REG1B, CTSK, GNA11, PRKAR2B, KIF4A, ACP5, COL1A2, TBC1D4, BANK1, LTB, COMP, SREBF2,
SLC3A1, EPHX2, FAM13A, SOCS1, GZMB, NANOG, CXCL11, SOX9, INTS1, CROCCP2, ZEB1, DEFA5, GALNT10, DEFA6, P4HB, BIRC5, NBL1, DDAH1, CDC25B, GSDMB, CD320, ANP32E, NSMF, NFE2L3, PNPLA6,
PRRC2A, IGSF6, ATP6V0A1, CDC42EP3, PTP4A2, SMARCA4, QTRT1, NEK2, PFKM, MEX3D, CCR5, PSIP1, KHSRP, PLBD1, GGA1, CBX7, RPA1, CDC20, DVL1, SLC38A10, LGALS2, TSPAN4, ANGEL2, XRCC6, TMEM106C,
EML3, ZWINT, ACO1, FADS1, CD8A, CALR, NEO1, ACTN1, PDLIM7, NKG7, ABCC4, PRKAR1A, NUCKS1, PDIA3, PLAT, H1-0, ALDH2, EFHD2, DCXR, SRRM2, RRM1, CCDC47, EIF3B, DPYD, WDR7,
CENPT, PRKCSH, DEGS1, CYP1B1, KIF20A, ACADVL, GREM1, BTBD2, PRG2, CLCA1, CCL19, ENO2, GATAD2A, DUT, TCF20, NTS, RTN3, GPI, MEIS2, INTS3, CST7, TGFB1I1, LYST, RANBP1, TCEAL9,
IL32, AGRN, USP48, LST1, MMP7, DMBT1, DHRS11, GNLY, CCNF, MGAM, NOTCH2, SNU13, IPO9, KHK, TNFRSF14, KLHDC3, POLD2, GOLM1, GRAMD4, HNMT, TRIB2, TBCD, GZMK, LSP1, DLGAP4,
ENAH, KAT2B, SLC25A17, NUDCD3, MYO1F, EIF2AK2, THAP12, CXCL10, LOXL2, BPI, CD3E, LUC7L3, TAF15, PRC1, ABCA2, LOXL1, LYZ, ARNT2, EIF1AX, SH3BGRL, DLGAP5, THOC6, MICU2, RASGRP1, H2AX

Decreased expression (250):
AKR1C2, RPS4Y1, COG7, TACSTD2, IFI27, SLPI, SYT1, RGCC, TGFBR2, CDKN1A, GNAI1, AKR1C1, FLRT3, SCNN1A, F2RL1, ZMAT3, KLF6, SERPINA5, CYP4B1, HSPA1A, ISG20, DEFB1, EMP2, FABP5, TM4SF1,
EMP1, AKR1C3, GPRC5A, ATF3, ISG15, PMAIP1, MX1, MYO1B, CRK, AREG, MRPL18, LMO2, RBMS1, CXADR, GAPDH, FGF13, DHRS2, PERP, GPM6B, DKK1, SPRR3, PPP1R15A, SLC7A11, CTTN, HOMER1,
ANXA1, TRIM22, SYBU, IL6ST, IFIT1, SCGB2A1, NEBL, IER5, CLIC5, KLK6, PRNP, ITM2C, YPEL5, AGPS, S100P, S100A10, SRPX, BCAS1, IQCK, MAL, NRN1, MVP, ELL2, MSMB, CEMIP,
GNAS, RAB11FIP1, MAP1LC3B, AHR, AKIRIN1, TMEM243, S100A14, BCAT1, FABP4, ZNF706, PLLP, HSPB8, KDM5D, SCGB1A1, KLK10, CES1, SNAP25, TSPAN1, PTHLH, TNFAIP3, ARHGAP29, NPIPB3, RNASET2, RMND1, EIF1AY,
CRIP1, FHL2, NOLC1, IFI44L, FAM107A, MED6, MEIS1, GPX7, VLDLR, LAMP3, GABPB1, ANXA2P2, FN1, ACYP2, CARMIL1, ASS1, SOX4, STON1, FKBP5, BAALC, SELENOP, SCEL, CSTA, MT1M, DHRS9,
ADIRF, FGG, DCBLD2, STMN2, PIGP, SNHG32, EPCAM, TIGAR, MSLN, ABCG2, TENT5A, PIEZO2, CALB1, ZNF165, LEPROT, PROM1, PLIN3, VAMP8, SAT1, TRAM1, CRABP2, TPD52L1, LRRFIP1, MAN1A1, GDE1,
NEU1, GSN, POLR2D, KHDRBS3, RPS6KA2, TSLIG2, ABHD4, ARHGEF3, COBL, ME2, WIPI1, NPM1, EFNA1, DNAJC6, ESRP1, THBD, CLEC3B, HSPD1, FGB, HMOX1, RPP38, EPAS1, IFNGR1, OXTR, TMEM100,
EIF5, SASH1, SP100, SGCE, UBFD1, POLDIP2, HSBP1, TSPAN31, UCHL1, B3GNT2, SYT17, MCL1, TP53I3, MT1X, SEMA3B, LAMA2, ELOVL2, RNFT1, KIAA0040, ARID4A, YIPF5, SGPL1, CXCL8, IFI6, LYRM2,
LAMA3, PRRG1, POPDC3, FZD3, ANOS1, STEAP1, RAB1A, MAP7, PPL, PNO1, COQ10B, SH3BGR, IGF1R, RIPK2, NPY1R, RSL1D1, PCDH9, ABAT, MT1F, CLTB, ANXA3, DNAJC12, GUSBP3, NFKBIA, MRPS16,
GPC3, MLF1, FHL1, DMAC2L, SULT1A1, KRT23, DTX4, ATP6V1C1, MT2A, CFAP20, HSPA2, TPPP3, TNNC1, POLR2K, CYP1A1, CDK7, LCMT1, CAMK2N1, CCNG1, SS18, FLT3, VDAC2, SEMA3A, OLFML3, DDX3Y
